Organism: Homo sapiens
Source: Harmonizome dataset Carcinogenome Chemical Perturbation Carcinogenicity Signatures
Set type: small molecule perturbation
Association: gene-small molecule perturbation associations by differential expression of gene following small molecule perturbation
Measurement: gene expression by L1000 assay

Increased expression (1000):
CHMP6, RELB, INPP4B, MAMLD1, LCN2, POLD4, EDN1, PARP1, PTPN6, CBR3, LOXL1, MYLK, OXCT1, CCDC85B, BACE2, PPARG, E2F2, SLC25A13, CCDC92, TATDN2, CARMIL1, SQOR, STAMBP, ADGRE5, BTK,
MEST, TESK1, CBR1, DNMT3A, CCL2, GSTZ1, DYRK3, TRAPPC6A, POLR2I, COL4A1, CAPN1, GATA3, LPAR2, ETS1, PFKL, KANSL1L, GET1, TRABD, ABCB6, ADO, TRAPPC10, NUDT9, KDM5A, SMARCB1, ATP2A3,
INSIG1, TXNRD1, GATD3, MAPKAPK2, FOXH1, MAPK7, PRKAG2, KLHL9, STX1A, RXYLT1, DDX10, GRB14, SRC, RUSC2, ETV1, PWP2, NR1H2, CENPE, NOTCH1, SPAG7, FCHO1, CDKN2A, FPGS, C2CD2, MBNL2,
KIFBP, MELK, JADE2, NUDT18, REG1B, ST3GAL5, CYTH1, FOS, CRYBA2, CRK, PRKCG, OSBP2, PIH1D1, CA6, AQP6, C2CD5, HOOK2, SLC25A46, GHR, ZNF668, CBFA2T3, KCTD11, DOK3, NUDCD3, ATOH1,
LRRC32, NFKBIB, TEX28, KIF5C, NMUR1, ORAI2, ZNF84, GMIP, MSH6, NFATC4, ZC3H3, HAPLN2, YTHDF1, LCOR, GLI2, RRS1, PRR13, ADPRH, DNM2, ENOPH1, CER1, NCBP3, ARL15, SLC2A6, LOC122526780,
DFFA, ULK1, CRKL, ZCWPW1, LAP3, SLC2A11, JADE1, OXSR1, GRIN2D, CRISP2, IRAK4, CTNS, PRMT7, PCNT, SYNJ1, NDST3, CCDC198, IL4R, HIP1R, NCF1, RHBG, COL18A1, POU4F3, DHX29, RNF167,
TFF1, RRP1B, SPINT2, SAV1, TMEM260, SBF1, CNOT3, GPR68, TREH, ESM1, TFF2, MEF2B, ABHD4, RAB30, TAF7L, NRTN, FGF8, HCFC2, AANAT, ELL, CCKBR, SLC30A9, CCL24, PRDM8, WDR62,
PTPN21, GRK4, ZNF385D, KLC3, NRDE2, PRICKLE3, NFATC1, ITGA1, GRB10, LIN7A, AFF4, TRPM4, TBC1D1, THAP7, CCT6B, PPP2R3B, EHD1, CASS4, PPFIA2, BCAS4, FNDC11, PRND, SCARB1, FKRP, MED22,
SHB, ATP6V0A4, OCM2, VCX3A, PLAA, UVRAG, UAP1L1, OSBPL7, ADRA1D, HSF1, STAP1, CXCR4, IL4, AKAP11, F2R, TMEM53, ZNF343, UBE2G2, GHSR, TULP1, GNG11, KRT36, GRAPL, PFKP, PALLD,
KLF11, KAT6B, TERF1, LRRC3, PRKAB1, UFD1, PAFAH2, KLHDC4, CDA, ZBTB35, RABEP1, LEFTY1, TSSK2, TLE1, SLC37A1, PLCG2, CREB3L4, SPATA31A3, PIGB, PCDHGA11, TAF13, PUS3, CD180, CASP9, CSF2,
RBMXL2, TRPA1, RAD50, PHYH, HLCS, IL19, FBXO24, SETBP1, GRIN2C, CPLANE2, POU3F3, NXPH4, ZNF180, INTS15, SOCS1, CAPN7, GRWD1, PGRMC1, TEF, DCAF10, RAB11FIP2, TTLL1, REG1A, DEPDC5, RWDD2B,
GTF2E2, LEFTY2, NFE2L2, TGFBR2, PGCKA1, PTGES, LDHAL6B, SNTG2, BBS7, CD79B, MRPS2, GID4, UTY, UCN, MED31, DRD4, SMUG1, CYP2R1, SH2B2, ALOX15, GTF2A1, GDF3, GPT, PPP1R37, WWC2,
PPP1R16B, MYH13, CCL17, TOPORS, GSG1, ASCC1, FOXL1, COL4A2, MARK2, P2RX1, RAB26, CFAP46, STXBP2, GABRB3, CAPN9, TSSC4, EBNA1BP2, RSPH6A, ADAT1, SLC6A7, IRGC, YTHDC1, TTC12, PBLD, AARS1,
TZMP1, LBX1, KLHL22, MGAM, APOBEC3F, TBCEL, LHX5, FOXI1, FXYD2, TOGARAM1, CYFIP2, RPP38, LRFN3, DIP2C, NOC4L, PPP2R5B, IL5, SLC3A1, SCAND1, LFNG, FRYL, MEPCE, HERPUD1, CABP5, RGPD1,
HBZ, WNT1, DNM1L, FAM76A, GGT5, ENPEP, PRSS2, GRHPR, CHAMP1, TAX1BP3, LIG4, ERCC2, AURKC, PLAAT3, DACT1, MIDEAS, DCHS2, HSD11B2, DMTF1, ABHD8, ATP6V1D, STAT2, RNF38, ZNHIT2, LGALS4,
PRODH2, REG3A, BFSP2, ARHGAP4, POLM, MLYCD, BCL7A, PACS2, EFNA2, CBARP, MTA2, GCGR, MAP2K4, PLEKHA6, ALX4, STC1, LOC107985101, ABCD1, SYNGR4, LRP10, SPI1, NPBWR2, CALB1, GALC, NPIPA6,
AGRP, CASP2, MILR1, NRBF2, SLC16A7, CCDC70, ANKRD7, WNT7B, BPY2B, SYT13, RAPGEF1, TCERG1, UFSP2, CACNA1F, RGS18, TRPC7, KIT, IQCE, SOX1, CLTCL1, TNS4, CBX6, GSC2, PORCN, ERCC6,
SDHB, ZNRF4, INSL6, DGKQ, CLCN4, TM7SF2, ZNF227, ODF2, SHC1, TP53BP2, DOK7, ABCB8, TRIM46, SCRT1, LILRA5, DPPA4, BTG1, DDX43, TXLNG, SNX13, MAGIX, DDX49, PACS1, ACR, RXFP3,
SLC38A10, PAPPA, L1TD1, PLEKHA2, IFT56, NPPB, SLC7A4, MLLT1, KCNG2, LOC128966601, FOXD3, IFT54, VIPR2, MITF, GABRA6, OMP, PXDNL, COL4A4, CPTP, ZNF821, MARCHF3, GAN, PTK2B, EMX1, POU6F2,
AJAP1, GSTA3, TSSK1B, IKZF3, CDH20, SS18, TRIM16, FBXO41, LIPE, ATP6V0D1, MTA1, ZNF232, CDX4, FAT4, TACR1, CACNA1A, HOXB8, LOC124907090, CCIN, RSU1, ADAM11, GRK5, OLAH, LALBA, INPP5K,
PTPN18, FZD8, EVI5, IFT74, MED9, SPINK4, ZPBP, SKI, LRAT, EGR1, GSTA1, IZUMO4, PML, CACNA1H, KCNAB3, MCPH1, LOC102723996, KCNC3, RNF32, SYTL2, FA2H, IL1RAPL1, FER, FOXC2, TMEM156,
PYCR3, PLEKHA8, TP73, SLC66A3, CTNNBIP1, ZNF45, NFYB, ARHGEF38, TRPM1, EPHA3, POLR1E, CASR, MLLT11, FNDC8, MTUS2, HOXD12, SORBS3, ST8SIA2, TMEM223, PVR, CCS, EHMT1, BFSP1, MPDU1, TBC1D10C,
NRP1, NTN3, UGT8, TACR3, CST2, CHFR, EPHB2, CD24, PTGER3, IGF2R, SYK, CALCR, MTMR12, OVOL1, HMGN1, MAST3, NSD1, ANKRD1, GJA3, CHRNB3, CCDC177, ITPR1, BPGM, ARHGDIA, OR2H1,
PLEC, PRDM12, CCNK, DERL2, DRC8, PLEK2, GNB5, PEX16, TBC1D22B, BRDT, KCNC1, SH3YL1, EVL, LMCD1, TNFRSF11B, CCT8, BRWD1, RCBTB2, MANBA, CCL23, BGN, LOC102724594, IDUA, ZNF480, GRM1,
ZNF165, ST3GAL1, GDAP1, PPFIBP2, BPI, DPP3, FAM114A2, LAMC3, VPS26C, GRID2, BMP8A, RECQL5, TRIM52, MAN2A1, NME8, ANGPT2, CIDEC, CCDC90B, SHH, SPANXB1, DOT1L, ST3GAL2, CUBN, DNASE1, ICAM1,
TCF3, GPR27, CYTH4, CYP3A7-CYP3A51P, OSTF1, ZNF280D, PARP6, ZNF225, EIF5A2, RAB25, OGFRL1, PITPNA, CRH, ABTB2, ADRM1, OVOL3, ZNF268, DUSP21, RARS1, CAAP1, XPC, ANGPTL2, TMEM120B, EEF1A2, NRL,
ARPC4-TTLL3, ZFTRAF1, TGFBR1, TGM5, KCNK13, CEACAM8, RIPOR1, PRRG1, ZPR1, MAGEC1, UBQLN3, AKAP5, GCC1, SLC9D1, ZFY, RAB27B, REPS2, GRINA, LMX1B, AATF, PAQR5, P2RY4, TREML2, DHDDS, ERN1,
ZC2HC1C, LOC124903372, SLC25A31, ABCA4, TIMP4, MCM3AP, ADAP1, UTP3, HMGCS2, ZNF467, PPP2R1B, HUS1, IL3RA, ASB1, UST, SLC6A9, NT5E, MYH15, PDE6H, LMBR1, DNAL4, DGKE, SAMD4B, CHD6, RNF14,
ZNF140, AGPAT2, CRLF2, ARHGAP24, PCDHA3, MYH9, CRTC1, ARSJ, PPP1R1A, UCP2, ENPP2, R3HCC1L, KRT8, PRMT8, EDIL3, RASSF8, FBP1, ZNF354A, ADAM15, KIF17, PSKH1, NOTCH3, TEX13B, PIK3CG, H1-1,
PDHA2, PIK3R2, IFNA8, KCNH6, TLL1, DNAJC28, GPR135, NECAB2, H4C7, SLC25A4, SPATA7, PDE7B, SCRN3, FRY, MLH3, RFX1, RASAL1, LATS1, ATXN3L, FAAP100, GPRC5B, SCYL2, GCNT1, RAD54L2, SOX30,
MOCS3, CDKL5, INPPL1, SPATA17, USH1C, TRIP11, AKAP17A, CACNA1B, ACACB, TLX3, COL8A1, ADAMTS2, IL13, BCKDHA, STON1-GTF2A1L, CCNE2, CEP104, PPDPF, ANAPC2, NTN1, THAP1, RIBC2, IAPP, CD72, TKTL1,
SPA17, KRT83, SSTR1, RASA4, SAXO6, LIPG, HS3ST3B1, LHCGR, PGLYRP1, SOX4, PAWR, NEU3, NHLRC1, CA12, ACTL7B, LACTB2, S1PR5, KLF13, SIRT2, MACO1, SERPINA4, MFAP3L, LIN28A, ADAM20, KCNN1,
TBL1Y, RGS11, CBX4, CLCNKB, GTF2IRD2B, AFF3, VPS53, ZNF221, SNAPC4, TMLHE, SPHK2, KLHL4, MFGE8, ACSBG2, SHBG, DGKB, VASH1, ZP2, TMEM101, SLC17A3, CHERP, LGR4, CATSPERZ, TOP3B, BTN1A1,
GAL3ST1, KISS1, EPB41, BCAR3, OR3A2, SLC13A1, ZBTB17, STUM, PTH1R, ZNF506, MAP3K1, ZNF430, CD63, COL6A1, NOTCH4, CACNA1E, ZDHHC3, PCDHA6, ETFDH, MYRF, PIK3C2G, RASAL2, AVPR1A, NDST2, JPH3,
RNF186, FFAR2, SURF2, USB1, DNAJB4, CDH17, CELA2A, BACH2, LYRM1, CCDC69, TIGD6, ODAD2, TXNL4B, SLC22A8, RCVRN, BTG4, PRKN, ZBTB33, ZNF407, LRIT1, ARMCX1, OLFM4, PAX5, B3GALT1, TRMT9B,
MLXIP, SLC7A7, USP9Y, FDX1, SRY, USH2A, SHISAL1, A4GNT, CNOT4, RANGAP1, DDX4, RASA3, TTLL10, ZNF215, FHL5, APPL2, SCN2A, GP9, SH3GL2, GPD1, MAGEB3, RSPH10B2, PRSS58, DGKI, PRLR,
PVALB, ADARB2, RBM47, TMBIM4, GNGT1, CAMTA2, GDF7, CDH9, PTTG2, UBA5, IL17F, PDE1A, OR1D4, ZNF771, GNG13, TSG101, KMT2D, ZNF442, SIM1, TNIP1, CEP164, FHIP2B, MRTFA, MPP2, CTPS1,
SLC26A4, ZNF778, SUV39H2, IQSEC2, HMGN5, SLC38A4, BCL3, SH3TC1, BCOR, TBXA2R, PPP4R3B, SIRT7, PINK1, PSEN1, DPEP1, ETV2, LEP, ASCL2, TRAPPC14, PITPNM1, ABR, MAP4K2, GCNT2, PDE5A, NADSYN1,
CBLN1, ELAC1, CREM, FOXB1, MMP17, AGAP2, KRT19, TRPV4, POLDIP2, ZNF222, MAPK8IP3, PLSCR2, KMT5A, IRX5, SGSM3, GADD45G, DVL2, JAK2, TREX2, LMTK2, MPRIP, FLVCR2, AGPAT3, CRYBA1, ANGPT4,
DNAH17, SCN3A, BMP10, CNTN2, IRS4, ZFP69B, ESRRG, GNA14, CRYGA, SPMAP2, BCL2L10, ATP13A1, BLK, SLC25A30, PRM2, EEIG1, SARS2, LOC105379278, SLC22A14, CPPED1, SPTBN4, COG4, TADA2A, SLC49A3, TAS2R7

Decreased expression (887):
PCNA, DNAJA3, FABP5, CDPF1, CDKN1B, STK25, ZDHHC6, DSG2, CD320, CNDP2, HSPB1, UGDH, HSD17B11, CCNB2, FBXL12, CAB39, TMEM50A, PLK1, MAPK13, DPH2, DUSP11, FIS1, FOXO4, GTPBP8, KHDC4,
TM9SF2, SLC35B1, PECR, SLC35F2, CD58, ZMIZ1, ASCC3, TMEM109, DYNLT3, UBE3C, HEATR1, CTNND1, PRKCQ, HYAL2, G3BP1, NRIP1, TIMM9, TM9SF3, LOC124907782, WDR12, LAGE3, UQCC1, MYC, OXA1L, SNRPC,
TOMM6, PTK7, BCL7B, HOXA5, SCCPDH, ORC6, FAH, GFOD1, RRAGA, PSMB8, ANAPC1, APOC1, RPIA, HSD17B10, BLMH, ALDH7A1, VMP1, NT5DC2, SPRY4, ANKRD10, RPS6KA3, HDAC2, SUV39H1, P4HTM, SKIC2,
FASTKD5, GSTM2, BLVRA, RGS2, NLRP2B, RAD51C, PPP2R5E, EDEM1, PDGFRL, DHX40, HAX1, HDLBP, BNIP3L, PSMA3, TTK, GNL3, TRAP1, DOLPP1, SPAG4, TMED9, RETREG3, LSM6, NTHL1, DNAJC5, SACM1L,
BMS1, TXNDC5, PARG, DHRS7, POLE2, MRPS16, NUP85, MINDY1, SMC3, SLC39A1, ATF3, SMARCD2, USP1, DAG1, CFI, PRKCD, EIF4EBP1, HSPE1, DTYMK, USP22, PANK2, TCEAL4, POLR3K, CD164, TRMT61B,
CHEK1, GLOD4, CYFIP1, ZNF587B, ALDH18A1, SLC25A20, CAPZA1, MAIP1, TSEN2, SLC25A12, USP6NL, FAT1, PLAC8, TRIP12, M6PR, MAP3K4, NDUFA7, PCID2, ATF6, LGMN, RPP30, FHL2, NPY, CPSF4, METTL9,
VKORC1, LOC127933115, WASF3, ETHE1, CRTAP, MAGOHB, SIVA1, SATB1, IER5, CPNE3, SLK, CCND3, PHB1, NUP43, ST6GALNAC5, SLC5A6, CDK5RAP1, ACAA1, PLOD1, CLTC, ACTR10, GABPB1, PRDX1, STAB1, NFKBIE,
HOXD1, CD151, CDC50A, MOXD1, MTX2, MRPL35, LPGAT1, SUPV3L1, WT1, FLOT1, BARD1, PRPF19, ANKRD27, HJURP, TM2D1, H2AC25, ATP1A4, SLC25A2, CASP7, NUCKS1, XPO6, CTTN, SRSF7, SPG21, SMG8,
BCL9, BCS1L, BAHD1, ABI2, ENY2, PSMD2, MAVS, MAD2L1BP, KIF2C, WDR82, LBR, UNC50, COG7, DYNC1H1, DEXI, CDK1, HNRNPA3, CD69, NIF3L1, IP6K2, ACP2, BEX3, CKAP5, ZNF587, PPP1CB,
PDHB, KIF14, SUMO4, LYPD1, NOTCH2NLB, STIL, SRPK1, PSMB10, HOPX, MZT2B, NBAS, NENF, KLHL21, MEMO1, SNRNP25, ABT1, KCTD7, NFKBIA, TNNI2, TMEM230, OGT, EML3, MRPL37, LGALS3BP, RPS6KA1,
DECR1, POLR1D, RNF5, ITGB2, SNRPB, SDC3, DTL, SLC66A2, NXT1, SACS, AGL, ABCB1, BLM, NOL11, EHBP1, SNX6, EDAR, GINS1, TWF2, BZW2, B4GAT1, AQP8, ECI2, PTGS1, SNX5,
CTSH, MZT2A, CXCL14, PCBD1, PCCB, ATG16L1, PROS1, CMTR1, EXOSC8, MVP, CERS6, ANXA7, XK, NNAT, SNX4, GALE, NUP62, ABCC4, SUPT4H1, PACSIN3, AKT1, MCOLN1, IGBP1, POLR2H, PHOSPHO2-KLHL23,
EIF5, MINPP1, PTCD3, SCRN1, NME1, CCL20, ANKRA2, ACSL5, CNIH1, EIF4H, RPS5, RGS1, USP4, EIF2B5, PPIH, TIMM17B, MYBL2, TIMM23, P3H4, FZD10, AUNIP, GTF2B, HEATR3, ARHGAP19, MMS19,
ASF1A, HNRNPC, ETV5, WDR7, BYSL, CHL1, P3H1, ACSL3, SULT1A2, MREG, TFB1M, C4A, C1QA, NUP153, YIPF6, ARPC2, VPS4B, ARMH3, CFB, SEPTIN2, SPON1, ZNF606, NMT1, TENT2, GSTO1,
EIF4A3, CNPY3, NCOA4, MACROH2A2, ZNF133, TRAPPC3, ENTPD6, POLR3D, FGL1, OIP5, CTSL, RAD51AP1, DCAF6, MANF, PDCD11, CDC23, SHOC2, TSPAN3, KANSL1, SNPH, EIF2D, CALM3, CRIPT, KIF11, CDS2,
BTBD1, PEG10, MIA, NUP93, AKAP8, CD300A, HELLS, MAFF, STMN1, PTPN9, IDH3B, LCMT1, VSIG4, POLR2F, MGAT4B, SMARCAL1, CHST11, WAPL, RFX5, ARL5A, MDN1, NAT10, ENDOD1, C5, ZNF318,
ALDOC, TIPRL, PEF1, EBLN2, IGF2BP2, ACVR1, LRRC20, ILF2, FTL, ELAVL1, KLF10, NDUFB8, LTA4H, HNRNPF, TMED10, ORC4, BCL2A1, LYRM4, PGM1, TXNL1, PABPC4, ATG14, ELOVL2, ZNF593, DCTD,
SST, ETV4, FKBP10, MOB4, INHBE, FNTA, TCTN3, LYPLA1, ATP5MC1, FAM8A1, UBR2, C1QB, PDZD8, WDR73, CDC20, MACROD1, TMEM41B, NUP54, CYP27A1, NDUFS1, UCK2, CLIC5, GRB2, CFAP20, NDUFS3,
ASTN2, TARBP1, NCKAP1, BCAT1, TRIB1, DSCC1, PLCB3, CLPX, ADPGK, ADCY7, SECISBP2, PAM16, PIN4, PMAIP1, BCL2, SLC44A4, NME2, SEC11A, EEF1E1, DDRGK1, RPL39L, BTAF1, LIMS1, METTL8, CAMLG,
MRPL46, FBXO11, CNPY2, FAM53C, PQBP1, KAT7, EED, GHITM, AKR1A1, ITGB3BP, HADHB, PEX11B, IRF6, PCLAF, ZNF586, LSM2, SAA4, MSH2, ATG4B, IMPDH2, NDUFA1, ABCB4, CZIB, RAD23B, HLA-DMA,
HOXA10-HOXA9, BLCAP, NDC1, MTMR4, MTO1, PMCH, CASC3, SLC34A2, MMP13, ATP5MC3, QRICH1, CNKSR1, ALG11, LMAN2L, GYPC, TMEM123, AEN, IARS1, ACYP1, HMG20B, ZNF384, PROZ, GAMT, GID8, ADIPOR1,
MAT2B, NANS, PPM1A, YTHDF3, TIMM44, RBFA, B3GNT2, FERMT1, LAPTM4A, ZCCHC8, NEFL, FUT1, CYB5A, UTP18, WDR11, TGFB3, MECR, PRRC1, GSAP, MTCH1, COMMD9, PRKDC, PHKB, B4GALT5, LDB2,
PPT1, BABAM1, TMEM177, LRRC40, TMED3, NES, PNPO, EPB41L2, RANGRF, NCAPD2, KDM1A, EGFL8, ABCF3, RPLP1, AGAP4, PLAT, CCNA2, ACLY, HSPBP1, ADAM10, RNPEP, RWDD1, IQCB1, DDX47, UTP25,
STAT5B, LOC128966597, NCAPH, TNFRSF1A, TBC1D8, POLR1A, DCTPP1, DEK, TMEM59, MTHFD1, FNBP4, SLC27A5, FOSL1, TRIM39-RPP21, ADAM9, KNTC1, HEBP1, MTDH, IPCEF1, SAE1, EEF1B2, MEAF6, DYRK4, CCNT1, CETN3,
AMACR, CUL4A, WDR91, IFRD2, TNFSF12, TOPBP1, HSD17B14, DOK5, SSR1, ADSL, CSNK1A1, P4HA1, KLHDC3, FBXO34, NSF, ARFGAP2, AGAP1, EGFL6, UTP14A, S100PBP, MS4A4A, PPIE, RNF43, IRGQ, ITGA4,
TFPT, TNFAIP3, PRDX4, DBNDD1, DYNC1LI1, MSLN, ABCB7, NGFR, MAD2L1, PSMF1, EZH2, ZNF304, GALP, CTSB, ACTL6A, CPB2, PPP4C, TEX10, ACOT9, HOXB3, SYNM, MLEC, CNNM4, PARN, PSMG2,
GNG12, CUL7, SLC30A1, NDUFAF3, POP7, ZBED2, PLEKHA4, SIAH1, RHOT1, SEMA4C, ASTN1, FGG, FDFT1, TCF12, MARCHF5, LIF, ENTREP1, NME4, NOP14, INTS3, IST1, LOC128125822, RAI1, PMP2, SP3,
PPIB, ACOX1, MAOB, GAP43, PDCD4, HEXB, TEX2, SYBU, SLC18A2, SUMF2, PIGF, CHP2, DENND2B, NDUFB3, ATP6AP1, BRINP2, RHBDF1, SFTPD, SLC41A3, SERPINC1, RTCA, NDUFA10, RBMX, TIPIN, CCT6A,
PGAP4, CDC73, ATP7B, ARFIP2, MRPS10, IGFBP2, BRIX1, NARS1, MARK1, OGA, PRPF31, VPS28, AMT, ZNF500, POMGNT1, DCLRE1A, REV3L, OSER1, OXTR, COMMD1, SEH1L, NDE1, ADAP2, TUBB6, MRPL23,
MCM3, SLC16A1, AHSG, SECISBP2L, CASP8AP2, RAB11A, DNPH1, TNNT3, CHI3L1, TMCO1, CENPA, MRPS18A, ANGPTL7, ATRN, MPZL2, CPVL, PTPN12, DUSP6, SKP1, STX10, UXS1, GRHL2, RNF19A, YIPF2, TSPAN14,
CP, SS18L2, CBFB, PMF1-BGLAP, C4BPA, CERS2, CDH2, DNA2, LIPT1, PBK, TSPYL1, SOD3, CRBN, RNF2, CXCL12, QPRT, KIF1A, NVL, MS4A12, TAFAZZIN, SMYD2, CANX, DSE, GRN, RABEPK,
CIAPIN1, SPAG9, NAGPA, ELAVL4, PSMB9, WDR83OS, NHLRC2, COX7A2, DDB1, GGCT, DNAJA2, NSG1, MAT2A, MED12, NR1H3, PSMC6, FANCI, IPO7, TSPAN1, DHRS3, PDGFD, QARS1, HOXB2, RABGGTB, RPS9,
REV1, CLPP, HP1BP3, CSNK2A2, PLIN2, DEF6, S100A4, TM9SF4, TERF2IP, HAMP, AGFG1, ZC3H11B, GLT8D1, CFHR2, ATL2, RHEB, TNKS2, EIF2AK2, S100B, C1GALT1C1, PIGN, ZNF274, MRPS22, RFC5, ATRAID,
SUCLG1, TOP2A, ARHGAP17, PRNP, GIGYF2, INTS14, NFE2L1, SERPING1, YTHDF2, SETD6, WDR74, PLEKHF1, MCUB, YME1L1, DHX15, AGPS, PGC, DNAJC9, HMG20A, SIRT3, POLR1B, SH3BP5, ADAMDEC1, KPNA3, GCC2,
KIF18B, CTSA, UQCR11, IL32, FOCAD, CELF2, ARF4, PARP4, TCFL5, HEXIM1, POLA1, UBE2NL, PLOD3, PRP4K, RUNDC3B, SLAMF7, C1D, PRUNE1, MRPL58, PEX3, GNG4, FGA, PSMD13, FAM20B, E2F6,
ANKZF1, SERINC3, CCDC28A, SGSH, RBM6, ASRGL1, LUC7L3, IL2RG, COASY, IARS2, PSMD12, UBN1

Set: CRCGN011_HEPG2_24H:L03
hc yellow 4 10.0 um perturbation at 24 h in HEPG2 (Carcinogenome)
